Gene set: LJP006 A549 24H-nintedanib-1.11
Species: Homo sapiens
Database: Enrichr library LINCS L1000 Chem Pert
Set type: genes differentially expressed after treatment with a drug or compound
Resource: https://clue.io/

Up-regulated or higher (52):
AK4, ALDOC, ATP10B, CD44, CDKN2A, CEACAM5, CHI3L2, CPE, CPS1, CXADR, CXCL8, DENND2D, DNM1L, FXYD6, GCH1, GPM6B, HIGD1A, HILPDA, HPGD, IFI6, IGF2BP3, KLF5, KRT20, LGALS3BP, LMO3,
MAOA, MX1, NEAT1, NELL2, NMRK1, NSG1, PLA2G2A, PLTP, PROS1, PTPRN2, PTX3, SCRG1, SERPINB5, SERPINE2, SFN, SFRP1, SPINK1, SPP1, SRPX, STOM, STX3, STXBP1, SYT1, TCF7, TM4SF4,
TMT1A, TUBA1A

Down-regulated or lower (35):
ASNS, BIK, CSTA, CTSH, DHRS2, DKK1, GATA3, GATA6, HBB, HLA-DQA1, HLA-DQB1, IGKC, INHBA, IRX5, JAG1, KRT14, LYZ, MARCKSL1, MB, NEB, OBSL1, OLFML2A, PDP1, PDZK1, PIEZO1,
POLR2I, POSTN, PRPF4, PXDN, SERPINE1, SH3BP4, SIK1, SULF1, TGFB1, XIST
